Organism: Homo sapiens
Source: Harmonizome dataset LINCS L1000 CMAP Signatures of Differentially Expressed Genes for Small Molecules
Set type: small molecule perturbation
Association: gene-small molecule associations by differential expression of gene following small molecule perturbation
Measurement: gene expression by L1000 assay

Increased expression (78):
LAPTM5, ALDOC, TXNDC9, FOLR1, NNMT, 1060P11.3, IFI27, NR4A2, SOX9, MSMO1, ATP1B1, CLIC5, RNF167, GPM6A, CTH, STX1A, ITM2A, CD74, DHCR7, OPN3, IDI1, COMP, UBR7, FABP7, UCP2,
CCL20, TRIM36, WASHC4, FOSB, SRGN, SLC1A1, VIM, RAD9A, PTGDS, FOXO4, PEG10, IFI6, MLF1, CYTL1, CITED2, FDFT1, CALM1, DNAJB1, IGHMBP2, TRAK2, DHRS2, NRIP3, MSN, BIK, CDKN1C,
MCOLN1, TXNIP, ANOS1, HSPA1A, NPC1, STOM, RPS6KA2, SAT1, IFITM1, GLRX, PEG3, CORO1A, DLK1, FADS2, ISG15, SLC75A1, TIMP3, CTNNAL1, BNIP3L, GSN, CEMIP, VCAM1, ARHGAP29, INSIG1, AAMDC,
RNASET2, HECA, SST

Decreased expression (71):
ID1, KRT6B, ALDH1A1, KRT14, MAGEA6, DST, MECOM, ADM, TRIM29, EIF5, ZNF512B, ATF1, S100A12, ZFP36L2, ARID1A, SPON2, CKAP4, VCAN, MYC, MAGEA3, TFF1, CA12, DKK1, TRIM16, CSTA,
IGFBP6, POLR3E, IGF1R, F12, SENP6, SMAGP, ZNF185, MTMR1, KRT19, TBX2, FXYD3, JADE2, MARCKS, STC2, GABPB1, NRIP1, CPE, COG7, TP63, KRT5, CD34, DIPK1A, KEAP1, IRAK1, SUV39H1,
TACSTD2, KYNU, REPIN1, PLBD1, FHL1, KRT15, SERPINA1, SFRP1, EPB41L4B, RND3, XBP1, ADAM12, KRT6A, USP22, UTP14A, CCND1, LTF, TSKU, ATF5, GATA3, ALDH3A1

Gene set: BRD-K98676510_N-[4-(1,1,1,3,3,3-hexafluoro-2-hydroxypropan-2-yl)phenyl]-5-pyridin-2-ylthiophene-2-sulfonamide_MCF7_6.0_h_10.0_um
